# Fostamatinib (disodium hexahydrate)_SK-MEL-2

Organism: Homo sapiens
Source: Harmonizome dataset Tahoe Therapeutics Tahoe 100M Perturbation Atlas
Set type: drug perturbation
Association: gene-drug perturbation associations by differential expression of gene following drug perturbation
Measurement: gene expression by RNA-seq

Fostamatinib (disodium hexahydrate) perturbation in SK-MEL-2 cell line (Tahoe Therapeutics)

Increased expression (100):
GBE1 SREBF2 ESYT2 FAM13A PRKRIP1 FNDC3B SOX10 KMT2E PFKFB4 HPCAL1 NGLY1 MAP1LC3B NBPF15 BRWD3 P4HA1 GPR137B CLIP4 HELZ LINGO2 H1-4 SETD5 TRPC4AP MSI2 IGFBP3 FOSL1
CTTN NR3C1 UBA6 USP3 CCNL1 BNIP3 PLAUR GARS1 DOT1L POM121 RB1CC1 CLEC2D INPP5F ZNRF1 ARL5B BAZ2A KAZN TPD52 ZNF292 RTN4 C1GALT1 STARD4 SEC24A ATF4 RNMT
CDK19 CPEB2 FYN FMNL2 P4HB HILPDA TMEM41B KIF5C SNAPC3 NBPF8 SKIC3 FHIP1A SRP54 TMEM39A CHD1L BHLHE40 ADAM17 UBE2B LNPK RNF24 SNU13 PDK3 ARHGAP21 ZBTB43 TMED9
MXI1 CAMTA1 UGCG BCKDHB NPEPPS C1orf52 DDX17 SBF2 FBXL2 BCAP31 THOC2 ATXN3 KIAA1958 EIF2A NDRG1 MXRA7 MSN TRAM1 CABIN1 FBXL4 PTBP3 IL1RAP PRR13 CALD1 WASF2

Decreased expression (100):
VIM, FMN1, HSP90AB1, IMMP2L, NLGN1, UBC, FN1, ENO1, HNRNPA2B1, NRG3, LSAMP, PKM, TMSB10, CCND1, LDHA, HSP90AA1, LOC112694756, CXCL8, ANKRD1, DST, HSPA5, CTNNA1, EEF2, RPL23, ZBTB20,
FRMD4A, GAPDH, HNRNPU, NPM1, RPS27A, TM4SF1, SQSTM1, CTNNB1, CANX, TXNRD1, AHNAK, PGK1, ANKRD28, ABL2, AGAP1, HDAC9, TBL1XR1, PCBP2, HSPA9, MAGI3, RNF213, VDAC1, SIPA1L1, RAD51B, PRRC2C,
IL1RAPL1, SERPINA3, POTEF, COMMD10, ICAM1, SP100, EMP1, IGF2BP2, ST13, NAP1L1, RUNX1, DNAJC5, PARP14, CALM2, RASAL2, TNNC1, PHLDA1, HSP90B1, SPTBN1, ACTN4, SET, PTPRG, DDX5, XRCC6, EPB41L2,
IPO7, APOD, RPS3, ASPH, FHIT, SEPTIN7, SFPQ, BICD1, BPTF, MYH9, NUCKS1, SPDYA, IGF1R, LINC02798, FER, TRIO, HMGB2, XRCC5, ATRX, ERBIN, AKT3, LRRFIP1, FRMD5, IFI16, CDK13
